Set: KCTD13
Species: Homo sapiens
Database: Harmonizome dataset CM4AI KOLF21J CRISPRi Gene Perturbation Atlas
Description: potassium channel tetramerization domain containing 13.  (NCBI Entrez Gene Database, 253980)
Set type: gene perturbation
Association: gene-gene perturbation associations by differential expression of gene A following perturbation of gene B
Measurement: gene expression by RNA-seq

Increased expression (195):
CSDC2, SACK1A, CHAD, MT2A, CRYBA4, WDR93, OR2F1, RS1, SIRPB2, AQP5, PTPRB, ZNF816, TLE6, SLC6A12, IL31RA, CHRNB2, OLFML1, CMTM5, HLA-G, SLC23A3, GALNTL5, NACA2, SPG21, CLCN1, PHOX2A,
LRG1, ZNF664-RFLNA, SLC26A7, EFNA5, MS4A4E, IL22RA1, CFAP74, CHRNG, NR1H4, IZUMO3, ALB, LIPH, RXFP2, SPINK7, PPBP, CSTL1, PLCH2, MBTPS1, XCL2, NFAM1, NPY5R, SNAP23, PBOV1, MID1, HBA1,
SLC25A45, CX3CL1, GFRA3, FOXA2, SERPINE1, LRRC55, ZNF888, TPD52, RASA4B, TCN1, PTGFR, LOC124901449, MGAM, ELOVL3, C9orf43, FOXN4, GDF6, DAD1, SAMD15, ALG10B, CLDN10, HAO2, VSIR, LITAFD, CCDC194,
H3C13, RAMACL, DEFB131A, ODAPH, GARIN1A, TMEM275, MRPL30, PGLYRP2, TACR2, RLBP1, ELAVL4, SPDYE6, CES3, COL19A1, IL4I1, ENPP3, ENPP6, ZNF436, CAPN14, KLHL33, TAF8, SLC45A2, DTX4, CXCL14, ZBTB16,
C4orf17, TUBA3D, RC3H2, CD6, TDRD6, SHOX2, GOLGA6A, CALHM2, HKDC1, CD52, CKS2, TRIM50, DRD1, APBB1IP, F11, NOX1, CXCR4, NOG, ODF2L, OPRK1, GPR18, LYG1, MAMDC4, RSPH10B2, CLRN1,
TEKT5, CDK20, CHKA, LY6G6D, ADAP1, INSL3, TSPAN19, SERPINB3, CCNA1, LRRC27, MZB1, LGALS14, SOSTDC1, ADGRD1, ZFP92, C20orf144, NTF4, ZNF596, ZNF843, TG, TF, ZGLP1, ITGA8, OR1L6, NR4A3,
RNASE6, SCIN, DHRS9, NRSN1, HIGD1C, CSNK2B, IFI27, FAM9B, ABCA4, TDRD1, CD164L2, CD68, CD69, TTPA, B3GNT8, TAS2R10, PGBD4, ASGR2, IRX4, SNX12, POPDC2, PTGDR, ADIRF, POU3F2, MT1X,
ZNF534, PLA2G4D, APOL6, ASAH2, MFNG, C4BPA, RNF222, IL32, GPRC5A, PRSS53, C17orf107, SDSL, BUD31, ARHGAP4, TRIM26, PIGT, SCN1A, CEP44, BCCIP, HNRNPUL1

Decreased expression (95):
SSUH2, CELSR3, PHYHIP, PCDHGA5, CYB561D2, LTB4R, DNASE1L1, CCDC196, ADM2, SFXN3, TBX6, TMEM26, ADAT1, RXFP1, SEZ6, PCDHB4, CCPG1, KIAA2012, UTP15, VSTM2A, OSCAR, SLC2A14, TINCR, RSPO2, ARHGEF5,
EQTN, PTPRD, ACP7, MARCHF9, GUCY1B1, LDB3, ZNF224, STX1A, ARMC5, ZNF440, SPDYE16, C1QTNF3, SH3TC2, ZIC5, KCNG2, PPP1R42, CLDN4, C5orf58, SAXO4, S100A4, ATP10B, LIMK2, FAM227B, ZNF670, RNF19B,
GNMT, ACOX2, LLGL2, PALM3, ZNF133, PIK3IP1, VSTM5, ABHD12B, PCDH17, RNF125, AMH, LY6G5C, AZU1, SLIT2, ARID5A, ATP1A3, SYNGR1, ALG10, ANXA9, DIO1, SLC25A12, NEU3, AKIRIN2, RRM1, FHL1,
HECTD2, METTL14, WASHC2A, CRYAB, KBTBD3, FANCD2, VPS37C, PLEKHA7, SHOC2, PRKCZ, ANO2, SERPINH1, SLCO6A1, RADIL, ATXN7L1, RAB26, MSH4, PRODH, PRR19, ZNF497
